Organism: Homo sapiens
Source: Enrichr library L1000 Kinase and GPCR Perturbations
Set type: genes differentially expressed after knockdown, knockout, mutation or overexpression of the named gene
Resource: https://clue.io/

Up-regulated or higher (300):
SPATA31C2, EPHB2, OCRL, CCNT2, TIAM1, ARFGEF2, ZNF839, SYNJ1, WDR7, SART3, C14ORF56, PKD2L1, CACNA1G, TM9SF2, TMEM209, VCX2, KCNK7, LARP4B, MARK4, FAM184A, FBN1, VPS13D, MIF, HBS1L, IRGQ,
VPS11, P2RX2, IFNA6, ZNF614, BNIP3, RFX3, RPS23, ELOVL5, RPL41, MAP3K1, SREK1, AKAP13, LRP1, ATP12A, ENOX1, PML, MBD2, SIRT4, TRIO, ZNF280B, ARFIP1, MPL, DKFZP434C153, BACE1, ACLY,
VPS13B, NECTIN1, CDX4, KIFBP, HLA-DOA, FBXW10B, RRN3P1, EMC1, LOC100131298, TAF1, SMPD3, RPAP1, ZZEF1, DCHS2, ZNF516, SNX13, MTMR3, ZNF236, MED13L, PIK3CB, SMG6, CYP2F1, HERC2, ROCK1, ABI2,
HLA-DRB4, TAF4B, ITGB3, MKRN2, UCHL5, FOXD2, RPA1, OLAH, TEX28, DGKQ, PHAF1, KDM5B, SPTLC2, GABRA3, REG1CP, HUWE1, LOC282997, ZIC4, MYL7, LRRC8B, CACNA1D, TGFBRAP1, CINP, NR5A2, AVL9,
HTR5A, SEMA3D, CCDC57, ANKH, ZNF549, NSDHL, TNNI3K, USP7, PACC1, CNTLN, SLC12A4, RHOT1, MASP2, SCAND2P, GRK4, KCNG1, SENP7, DPY19L1, MAMLD1, LZTS1, LDHAL6B, KIDINS220, NFRKB, GOLGA6A, MCFD2,
ANKS1B, KIAA0753, TNP1, DIAPH2, NUMB, PCDHB17P, HGC6.3, LMTK2, PRAMEF11, SLC24A1, KANSL3, C22orf31, ZNF10, TAS2R7, GP5, CAMSAP1, NME8, SMG7, ARIH1, ZBTB39, ELP6, WAPL, ERC2-IT1, PREX2, VPS39,
TBX6, MGAT5, ANKLE2, MTUS2, ARB2A, KIF25-AS1, RFPL2, LLGL1, GDNF, P2RX3, ZNRF4, PHF7, NDUFS3, SLC15A1, LOC646934, KDM4A, SLC35F2, NAALADL1, CNGB3, RSPH6A, ATP5F1A, OR52A1, VCPIP1, POLR2A, FAM66D,
FGF23, FRMD8, CYSLTR1, KDM4B, LINC00328, TP53BP1, CNTNAP3B, PRO2964, ATP9B, TAS2R14, TLE1, SNAPC3, CTDP1, TEDAR, PHF24, TRPC2, BCL9, DYRK1A, NCR1, ALDOAP2, RERE, FAN1, VIPR1, NRXN3, CDC14A,
TAF7L, PIWIL2, ATP2B3, LGALS8, DNAAF8, RHO, PCM1, TNKS, SMOX, RAB5A, AGO4, CRH, LOC100294145, REPS1, USP34, PAPOLG, TXNL4A, CDX1, RAB27B, CNKSR2, MAN1A2, SESN1, LOC100508797, FES, GEMIN7,
ACVR1B, SLC35A1, SEMA4G, RNASEH1, CDH7, AAK1, ADARB1, DENND5B, LOC100131510, CYTH3, OR7C1, PGAP2, NPC1, SETDB1, SLC1A4, DHX30, NEU2, YEATS2, NOX3, WDR33, RPL7A, ID2B, CCDC7, PDE4D, NUDT9,
ARNT, IFT54, CTDSPL, ZNF174, DPF3, PHLDB1, CR1, PIK3R4, GNL3LP1, FSTL4, USP46, SLC39A9, PRDM10, RPL24, ZFP2, PDE3A, ARHGEF15, KCNA4, GPT, RPS18, GAA, CST5, WSCD2, COQ8A, CYP2U1,
PLAA, DSTYK, SP1, CCL24, KIR3DX1, HNF4G, ZMYM4, RGR, SCAPER, TUBGCP4, SLC36A1, IGLV6-57, BLTP1, EEF1G, H2BC15, KMT5A, RTF1, MCM3AP, MXD4, PF4V1, TMLHE, KLK15, IGHG1, ADAM20, KLHL20

Down-regulated or lower (300):
PAX3, C2CD5, PFKFB2, CRYGB, PCBP3, PROC, NAGLU, RER1, PPBPP2, POLD4, RAD51B, GABRG3, HOXD12, KRTAP2-4, FOXN3-AS2, SLC22A6, PPP1R2C, GNAT1, C19orf73, FGF22, CCHCR1, DNAJC8, H1-1, SOX14, E2F1,
RNF5, TRIP11, ETV2, LOC257152, HTR7P1, CACNA1E, RBM12B-AS1, ANK1, BIRC5, CRYGA, OR10H2, TAS2R3, LY9, MASP1, GRID2, THTPA, SLC25A30, USP29, TDRD1, UBXN1, S100A4, CFAP46, NENF, USH2A, RAB7A,
C1orf159, LCAT, SARDH, KRT33B, YTHDF1, OR7E19P, MUSK, MGC4859, DRD1, PPCDC, MKRN7P, NTNG1, MAGOH2P, VAC14, NUDT7, JPH2, KCNJ14, ZNF221, PRDM11, XCR1, FAM174C, TEX13A, IL36R, PDHA2, TMEM63A,
GABRQ, FOLR3, KRT36, C13ORF41, ALK, GSN-AS1, TACR3, ABHD6, H4C6, OR1A2, AMELY, MUTYH, PLSCR2, MAGEA8, SRPX2, NDOR1, PRKCG, AGAP2, DRD4, OR12D3, OPN1SW, CHRNE, ZNF783, KRT38, ABCC9,
TSR3, ENTR1, RPL35A, ZNF215, SMIM2, H4C4, PCDHB8, GCDH, RPIA, ZNF576, JAK3, ISOC1, ZNF460, RPS10, GNPDA1, SLC25A17, SHOX2, SNTG2, LILRA5, LCOR, PPY2P, MRPL41, SH3BP2, RIDA, DENND2D,
SP3P, EXOSC2, GPR39, PARP1, ZDHHC6, TBX1, ZNF362, CNGA3, RPS12, FARS2, ULK4, KRT32, TTPA, SNTB2, BABAM1, ZNF154, KCNC2, NTN1, FBXO41, EPO, SQSTM1, DDO, HCG4B, GPR75, SPAM1,
RPAIN, FUT9, ADAMTSL4, FBXL8, DNPEP, FBXL6, B9D2, RPL7, POU4F3, UMPS, ATP1B4, JADE2, PTH1R, LRP2BP, KLHL29, DSCC1, RPS2P45, NPBWR2, ANAPC13, OPRD1, KCNE1, SRPK3, FLT3LG, KCNA1, STRADA,
PPP2R5A, SLC28A2, STAMBPL1, CHRM2, CACNA1I, FAM182B, ADRA1D, GPATCH4, TRADD, TAAR3P, ASIC3, NRF1, HDGFL3, FMO6P, RBMY2FP, LOC100130354, RAD51, TIAM2, LGALS13, RCE1, SLC34A1, SPATA6L, OR10J1, SYNGR4, CDKL1,
ZBP1, SERGEF, TRAF3IP2, WRNIP1, RPL27, GARNL3, KRT84, MAP2K5, CHD2, GNAO1, ZC3H7B, EXOC6B, CDCA8, TAS2R16, GIPR, NYX, CSRP1, ADCK2, LMF2, GCNT4, DSCR4, PPIL6, UCN, ADAM30, G3BP1,
POT1, ZP2, EZH2, EDA, RLBP1, SLC12A3, ADGRV1, EFNA2, KHK, ZFTRAF1, AP4E1, PCDHA6, MYH15, AOC2, TULP2, RPLP1, OGFOD2, PURG, LINC01587, SPTB, SMG7-AS1, GTSE1, KIAA1654, VPS28, MAGEC3,
POP4, DCAF15, PRG3, C5AR2, LOC400084, HR44, TRMO, PPP1R3A, POU3F4, SPRR2C, NCLN, CACNG2, CA5B, CEP250, TAAR2, NFKB2, COL19A1, CDC20, HTR6, KIF20B, LRIT1, CFAP74, TMEM121, ELP1, MAPK13,
RNF8, GRIK3, KCNJ10, ARSD, SHMT1, MMP20, TRBV10-2, XRCC3, OR3A2, MMP27, OPRK1, PRKAG2, CEP41, MCMBP, HSD17B14, SRSF3, PODXL2, TRMT1, TOP3A, CHRNA4, ZNF335, CTAGE1, AKAP6, LOC399904, MBD3

Gene set: PRKCA knockdown 96h HT29
